Screen: Decreased drug resistance in 22Rv1, Olaparib 10.0 µM
Species: Homo sapiens
Database: BioGRID ORCS
Description: KO of the hit genes results in increased sensitivity to Olaparib
Cells: 22Rv1 (Prostate Cancer Cell Line)
Setup: Drug Exposure, 28 Days, Olaparib 10.0 µM
Phenotype: response to chemicals
Library: Liu Human CRISPR Knockout Library (CRISPRn H1 H2, H1/H2) (CRISPRn, knockout, Cas9)
Format: Pool, negative selection
Genes scored: 153
Analysis: MaGeckFlute
Study: Tsujino T (2023), PMID 36650183

Hits (153):
- HOXB13: Beta Score -1.48
- FANCM: Beta Score -1.36
- CDK4: Beta Score -1.19
- CENPF: Beta Score -1.14
- TSC22D2: Beta Score -1.13
- WDR24: Beta Score -0.981
- HNRNPA2B1: Beta Score -0.963
- TRA2B: Beta Score -0.941
- DDX5 (DEAD-box helicase 5): Beta Score -0.908
- STAG2: Beta Score -0.894
- USP38: Beta Score -0.891
- DET1: Beta Score -0.883
- FTSJ3 (FtsJ RNA 2'-O-methyltransferase 3): Beta Score -0.874
- BTAF1: Beta Score -0.857
- HUS1: Beta Score -0.855
- SRSF7 (serine and arginine rich splicing factor 7): Beta Score -0.851
- NDUFAF4: Beta Score -0.848
- ATP6V1B2 (ATPase H+ transporting V1 subunit B2): Beta Score -0.845
- INTS7: Beta Score -0.837
- UBE2K: Beta Score -0.827
- POLE3: Beta Score -0.824
- FEM1B: Beta Score -0.803
- CASTOR2: Beta Score -0.802
- OXSR1: Beta Score -0.795
- ENSA (endosulfine alpha): Beta Score -0.794
- RABGEF1: Beta Score -0.793
- FBXL5 (F-box and leucine rich repeat protein 5): Beta Score -0.789
- UBE2A: Beta Score -0.778
- DAXX: Beta Score -0.774
- RWDD3: Beta Score -0.773
- AMBRA1: Beta Score -0.768
- RBBP8: Beta Score -0.761
- STAT5B: Beta Score -0.76
- SCAF8: Beta Score -0.755
- DTX2: Beta Score -0.752
- AKAP1: Beta Score -0.751
- CUL2: Beta Score -0.746
- REV3L: Beta Score -0.744
- PRUNE1 (prune exopolyphosphatase 1): Beta Score -0.735
- TRMT6: Beta Score -0.729
- FANCE: Beta Score -0.729
- RAD51: Beta Score -0.726
- LZTR1: Beta Score -0.725
- NCOR1: Beta Score -0.725
- RNASEH2B: Beta Score -0.724
- MYH9 (myosin heavy chain 9): Beta Score -0.72
- MRPS25: Beta Score -0.715
- SEC31A: Beta Score -0.715
- CIC: Beta Score -0.713
- USP15: Beta Score -0.71
- SETD5: Beta Score -0.709
- STUB1: Beta Score -0.708
- ZNF461: Beta Score -0.7
- WDR76 (WD repeat domain 76): Beta Score -0.699
- COL4A6: Beta Score -0.698
- H3C15: Beta Score -0.693
- UPK3BL1: Beta Score -0.692
- PRPF3: Beta Score -0.692
- TRIB1: Beta Score -0.69
- RBMY1D: Beta Score -0.689
- NPIPA3: Beta Score -0.686
- POLE: Beta Score -0.685
- ATP8B2: Beta Score -0.685
- SUPT16H: Beta Score -0.68
- SPRED2: Beta Score -0.68
- FAM193A: Beta Score -0.677
- WDR70: Beta Score -0.677
- GRN: Beta Score -0.673
- MNDA: Beta Score -0.673
- CLLU1-AS1: Beta Score -0.672
- EZH1: Beta Score -0.67
- NPEPPS: Beta Score -0.669
- TBL1XR1: Beta Score -0.669
- FKBP9: Beta Score -0.668
- MEF2C (myocyte enhancer factor 2C): Beta Score -0.668
- PHLDA2: Beta Score -0.668
- UROD (uroporphyrinogen decarboxylase): Beta Score -0.664
- RHBDD2: Beta Score -0.663
- C2CD5: Beta Score -0.662
- PDE3B: Beta Score -0.662
- POLG2 (DNA polymerase gamma 2, accessory subunit): Beta Score -0.659
- ZNF343: Beta Score -0.658
- COP1: Beta Score -0.658
- PSMB4: Beta Score -0.657
- PPM1G: Beta Score -0.656
- LYG2: Beta Score -0.656
- TRMT5: Beta Score -0.656
- SLC2A1: Beta Score -0.656
- COPS2: Beta Score -0.656
- SPTLC2: Beta Score -0.655
- SLC25A11: Beta Score -0.654
- TIMELESS: Beta Score -0.654
- NDUFA2: Beta Score -0.653
- CAPRIN1: Beta Score -0.651
- COX15: Beta Score -0.65
- SLF1: Beta Score -0.647
- SLC25A28: Beta Score -0.647
- VPS33A: Beta Score -0.644
- ANKRD35 (ankyrin repeat domain 35): Beta Score -0.643
- MCL1: Beta Score -0.643
- AURKA: Beta Score -0.643
- SLC40A1: Beta Score -0.641
- FBL: Beta Score -0.638
- EPC2: Beta Score -0.637
- MOSPD3: Beta Score -0.637
- SRD5A3: Beta Score -0.636
- MRPS15: Beta Score -0.633
- NUP210L: Beta Score -0.632
- ADGRE2: Beta Score -0.632
- RACGAP1: Beta Score -0.631
- BYSL: Beta Score -0.629
- RPL35A: Beta Score -0.629
- CNBP: Beta Score -0.626
- RTL9: Beta Score -0.625
- ELF4: Beta Score -0.624
- INCENP (inner centromere protein): Beta Score -0.623
- INTS1: Beta Score -0.623
- DDX21: Beta Score -0.622
- RNASEH2C: Beta Score -0.62
- ZFX: Beta Score -0.62
- ZDHHC2 (zDHHC palmitoyltransferase 2): Beta Score -0.619
- CRLS1: Beta Score -0.613
- GFM2: Beta Score -0.613
- HELLS: Beta Score -0.613
- LSM14A: Beta Score -0.613
- MSH4: Beta Score -0.609
- TSR3: Beta Score -0.609
- LYSMD3: Beta Score -0.608
- MTX1: Beta Score -0.607
- NEMF: Beta Score -0.606
- CTNNB1: Beta Score -0.606
- SLC12A8: Beta Score -0.605
- FCN2: Beta Score -0.605
- ZNF687: Beta Score -0.602
- CNOT3: Beta Score -0.602
- TNNT2: Beta Score -0.601
- TTC24: Beta Score -0.601
- SRRM1: Beta Score -0.6
- EIF2B3: Beta Score -0.598
- KRTAP5-3: Beta Score -0.597
- ARMC9: Beta Score -0.596
- LAMTOR2: Beta Score -0.596
- ELAPOR1: Beta Score -0.595
- GOLGA2: Beta Score -0.595
- KLLN: Beta Score -0.594
- OVCA2: Beta Score -0.59
- WNK1: Beta Score -0.59
- RGS17 (regulator of G protein signaling 17): Beta Score -0.589
- NFKBIA (NFKB inhibitor alpha): Beta Score -0.589
- GARIN3: Beta Score -0.588
- TSR2: Beta Score -0.588
- PRDX2: Beta Score -0.586
- GPRC5A: Beta Score -0.585
